Organism: Homo sapiens
Source: Enrichr library LINCS L1000 Chem Pert
Set type: genes differentially expressed after treatment with a drug or compound
Resource: https://clue.io/

Up-regulated or higher (57):
KIF14, CCN1, FEZ2, SLPI, JUN, AKT1, TUBB4B, STAT1, SMYD2, HOPX, HSPB8, DHCR24, PDZK1IP1, PLK2, SLC7A11, GABBR2, LCN2, GLI2, PEG3, MT1E, CDC20, ATP6V0E1, PEBP1, KIF20A, PALMD,
AURKA, AQP3, IGHM, DLC1, DKK1, PSRC1, PLK1, IFIT1, LDLR, MYLK, TFF1, IFI27, IGF2BP3, LTF, FOSL1, SQSTM1, CSRP2, TUBB3, HMG20B, PLAGL1, ISG15, SHCBP1, YKT6, SFRP1, TFPI,
ANXA3, HOMER3, BST2, CHI3L1, PFKP, PLA2G2A, STAR

Down-regulated or lower (61):
ANK3, APH1A, ARFGEF1, ARHGAP32, ASPN, AZIN1, CADM1, CD200, CDK1, COL6A1, COL8A2, CRKL, CTSK, DCN, DNAJB9, DPT, DUSP2, DUSP6, EFNB2, EI24, EMP1, EPHA3, ESR1, ESRP1, GLUL,
GSPT2, HDAC9, HPGD, HSPA1A, LOC339290, LRRC15, MMP13, MMP9, MSH6, MTHFD2, MXRA5, MYC, NEDD9, NET1, NLRP2, NREP, PLXNA1, PPP1R3C, PRKAR2B, PRPF4, PXDN, PXMP2, RGS3, SCNN1A, SRC,
SRSF1, SULF1, TFRC, TNS3, TOMM70, TOP2A, TOX, TSPAN31, UBE2A, UBE2C, VCAM1

Set: LJP008 HT29 24H-MK-1775-10
